Organism: Homo sapiens
Source: Harmonizome dataset NIBR DRUG-seq U2OS MoA Box Gene Expression Profiles
Set type: drug perturbation
Association: gene-drug perturbation associations by differential expression of gene following drug perturbation
Measurement: gene expression by RNA-seq

Increased expression (19):
THOC6, TAGLN, NDUFAF8, RPS15, SRMS, TNRC18, KRT18, MYL2, DMKN, NT5C, BLVRB, RPL18A, MCM4, SLC12A7, NDUFA11, FAU, ZNF630, ATOX1, ATP2A2

Decreased expression (17):
DHRS2, ZNF32, TIPRL, UBE4B, GFOD2, LSM14A, FHL2, AP4B1, ID1, SCAF1, FTO, ASDURF, KHDC1, ATG4D, TNFRSF12A, ATP6V0C, SCML1

Gene list: BC-06-OP01_0.1uM
Dose=0.1uM, Ubo-Qic (Novartis, 14101198)
Link: https://pubchem.ncbi.nlm.nih.gov/compound/14101198
